# Adenoma C0001430 human GSE8514 sample 294

Organism: Homo sapiens
Source: Enrichr library Disease Perturbations from GEO
Set type: genes differentially expressed in disease samples or models against controls
Resource: http://www.ncbi.nlm.nih.gov/geo/

Up-regulated or higher (229):
ACADVL ACTG1 AEBP1 ALDOA ALKAL2 ANXA5 ANXA6 AP2M1 AP3S1 ATP1A1 ATP1B1 ATP1B3 ATP5F1E ATP5MG ATP5MJ ATP5MK ATP5PD ATP6V0E1 ATP6V1F BCAP31 C1orf122 CBX4 CCN2 CD63 CDH2
CIB1 CIMIP2B CLRN1 COL15A1 COPRS COX6A1 COX7A1 COX7A2 COX7A2L COX7B COXFA4 CPB1 CS CTSD CUTA CYAT1 CYP11B2 CYP21A2 CYSTM1 DAB2 DAZAP1 DCAF6 DNER DYNLL1 DYNLT3
ECRG4 EEF1A2 EPDR1 ERH FAM107B FDFT1 FDXR FTH1P5 FTL GABARAP GAPDH GBE1 GPI GPX1 GPX3 GSTO1 HBB HIF1A HINT1 HLA-A HNRNPA3 HOPX HOXB2 HPCAL1 HSD17B10
HSD3B2 HSPA1A HSPE1 HTRA1 IFI27 IFI6 IFITM3 IGFBP6 IGFBP7 KCNJ5 KCNK3 KIAA1210 KLHDC8B LAMP5 LDHA LGALS1 LOC100286909 LOC100287927 LOC100505584 LRMDA LY6E MALAT1 MC2R MDH1 MEST
MGP MLF2 MRPL33 MT-ATP6 MT-CO1 MT-CO2 MT-CO3 MT-ND2 MT-ND3 MT1E MT1H MT1HL1 MT1X MT2A MT3 MTCH1 MYL9 MZT2A NACA4P NAXE NDUFA1 NDUFA11 NDUFAB1 NDUFB1 NDUFS5
NHERF1 NME7 NPC2 NPTX2 NQO2 OPHN1 PABPC3 PCP4 PDE2A PFDN5 PFKM PFN1 PGAM1 PKM POR PSMA6 PSMC1 PSME1 PSME2 PTPRO QPCT RAB38 RAB5C RHBDD2 RNASEK
RPL21 RPL22 RPL23 RPL26 RPL27 RPL27A RPL31 RPL34 RPL35 RPL35A RPL36 RPL36A RPL36AL RPL39 RPL8 RPL9 RPS14P3 RPS15 RPS15A RPS17 RPS21 RPS23 RPS24 RPS25 RPS27
RPS27A RPS27L RPS3A RPS4Y1 RPS9 RSPO3 RTL8C SAT2 SDC4 SDCBP SEC61G SELENOH SELENOM SERINC5 SIAH2 SLC47A1 SMS SNORD114-3 SOAT1 SPOCK1 SSR4 STARD7 STUB1 SUGCT TAFA4
TAGLN TESK1 TIMM8B TIMP3 TMA7 TMEM147 TMEM158 TMEM200A TMEM258 TOMM34 TPP1 TSPAN13 TSTD1 TUBA1C TXNDC5 UBA52 UGCG UQCR11 UQCRFS1 UQCRH UQCRQ VDAC2 VDR VPREB3 WBP1L
WFS1 WHR1 YWHAG ZNF275

Down-regulated or lower (371):
AADAC, ABCB1, ABCC3, ABHD14B, ABLIM1, ACADM, ACO1, ACOT2, ACTN4, ACTR3, ADAMTS1, ADH1B, ADIPOQ, ALAD, ALDH2, ALDH9A1, AMIGO2, AOC3, AOX1, APOC1, APOE, ARF4, ARFGAP3, ARL6IP5, ARMCX2,
ARPC3, AS3MT, ASS1, ATP5F1A, ATP5F1D, ATP5MC2, BABAM2, BABAM2-AS1, BAMBI, BEX3, BHLHE40, BIN1, BORCS7, BTF3, BTG1, BTG2, BZW1, C11orf96, C1QC, C1RL, C2CD2, C3, C4A, C7, CALR,
CAT, CCDC69, CCL14, CCL2, CCN1, CCN3, CCND2, CCT3, CD14, CD55, CDC42EP1, CDIPT, CDKN1C, CEBPB, CEBPD, CHGA, CHGB, CLDN1, CLU, CNBP, CNN3, COL4A2, COLEC11, CREBL2, CREG1,
CSDC2, CSRNP1, CTNNAL1, CXCL12, CXCR4, CYB561A3, CYB5A, CYB5R3, CYC1, CYP11A1, CYP11B1, CYP17A1, CYP51A1, CYYR1, DCN, DDIT4, DECR1, DEPTOR, DHCR24, DHCR7, DLK1, DNAJA1, DPM1, DSTN, DUSP1,
DUSP5, EBP, EBPL, ECH1, ECHDC3, EEF1A1, EEF1B2, EEF2, EGR1, EGR3, EID1, EIF3CL, EIF3E, EIF3L, EIF4A3, ENPP2, EPHX1, EZR, FADS1, FADS2, FAU, FCGBP, FDPS, FGG, FOS,
FOSB, FOSL2, G0S2, GADD45B, GASK1B, GJA1, GLO1, GLRX, GNAS, GNS, GRHPR, GSTA1, GSTA3, GSTA4, GTF2IP1, H19, H2AZ1, H3-3B, H3P6, HACD3, HADHB, HBA1, HERPUD1, HLA-B, HLA-C,
HLA-DRA, HLA-DRB1, HLA-DRB5, HLA-E, HLA-G, HLA-J, HMGCR, HMGN1, HSP90AA1, HSP90AB1, HSP90B1, HSPB1, ID2, IDH1, IDI1, IER2, IER3, IFITM2, IGF2, IGFBP4, IGFBP5, IGHG2, IGK, IGKC, IGKV4-1,
IL1R1, INHA, INSIG1, IRS2, ISCU, ITM2B, JAZF1, JUN, JUNB, KDELR2, KLF10, KLF4, KLF6, LAPTM4A, LOC100289049, LOC100506748, LOC100506966, LRRC58, LUM, MAFK, MAGED1, MAP1LC3B, MAP3K5, MGARP, MIR1244-3,
MIR663AHG, MOAP1, MORF4, MRAP, MRFAP1, MRPL49, MRPL51, MSMO1, MYC, MYL12B, NACA, NDEL1, NDN, NDRG4, NDUFC1, NDUFC2, NDUFS2, NFIL3, NFKBIA, NPTN, NR4A1, NSA2, NUPR1, OAT, OAZ1,
P4HB, PABPC1, PAIP2, PAPSS2, PARP4, PCBP1, PDGFD, PEBP1, PEG10, PENK, PGM1, PGRMC1, PHYH, PIGP, PLAGL1, PLAT, PLEK2, PLP2, PNRC1, PPA1, PPIA, PPIB, PPIF, PPP1R14A, PPP1R15A,
PRDX3, PRDX5, PRKAR2B, PSAP, PSD3, PTGDS, PTMA, PTTG1IP, RAB1A, RAB31, RAB9A, RACK1, RASD1, RBBP7, RDX, RETSAT, RGN, RGS2, RGS5, RHOB, RPL10A, RPL11, RPL12, RPL13A, RPL13AP6,
RPL14, RPL18, RPL18AP3, RPL3, RPL32, RPL4, RPL41, RPL5, RPL6, RPLP0, RPLP1, RPLP2, RPS12, RPS16, RPS18, RPS19, RPS2, RPS20, RPS28, RPS3, RPS4X, RPS5, RPS8, S100A10, S100A16,
SARAF, SAT1, SCARB1, SCD, SCD5, SDHA, SDHAP1, SELENOF, SEMA3B, SERINC1, SERPINA5, SGK1, SH3BGRL, SIK1, SIRT1, SLC16A9, SLC1A4, SLC25A5, SLC25A6, SLC29A1, SLC38A2, SLC40A1, SMIM14, SNHG6, SOD1,
SPARC, SPARCL1, SPTSSA, SRP14, SRP9, SSTR5-AS1, STAR, STARD10, SULT2A1, SUMO2, SYAP1, TCEAL9, TGFBR3, TIMP1, TKFC, TM7SF2, TM9SF2, TMBIM4, TMEM14A, TMEM150C, TMEM230, TMOD1, TMSB10, TMSB4X, TMT1A,
TNFRSF1A, TNFSF10, TNS2, TOB1, TPT1, TSPAN12, TUBB4A, TUBB4B, TXNDC12, TXNIP, TXNRD1, UBC, VAT1, VCAN, VIM, VTN, WDR82, ZBED1, ZFAND5, ZFP36, ZFP36L2

Study: GSE8514
